# Cell-essential genes from a targeted transcription factor screen in SNU-475

Organism: Homo sapiens
Source: BioGRID ORCS
Library: Human Kinase Domain-Focused CRISPR Knockout Library (CRISPRn, knockout, Cas9)
Format: Pool, negative selection
Genes scored: 479
Analysis: Log2 Fold Change (L2FC)
Hit criterion: Score.1 (CRISPR Score (CS)) < -1.5
Study: Tarumoto Y (2018), PMID 29526696

this is not a genome-wide screen; the authors screened a targeted kinase domain library in AML versus non-AML cells

Hits (30):
- PLK1 (polo like kinase 1): CRISPR Score (CS) -6.01
- CHEK1 (checkpoint kinase 1): CRISPR Score (CS) -5.18
- TRRAP (transformation/transcription domain associated protein): CRISPR Score (CS) -4.82
- AURKB (aurora kinase B): CRISPR Score (CS) -4.7
- MTOR (mechanistic target of rapamycin kinase): CRISPR Score (CS) -3.87
- CDK1 (cyclin dependent kinase 1): CRISPR Score (CS) -3.65
- CDK7 (cyclin dependent kinase 7): CRISPR Score (CS) -3.6
- CDK12 (cyclin dependent kinase 12): CRISPR Score (CS) -3.49
- ATR (ATR checkpoint kinase): CRISPR Score (CS) -3.43
- CDK9 (cyclin dependent kinase 9): CRISPR Score (CS) -3.33
- CDC7 (cell division cycle 7): CRISPR Score (CS) -3.29
- PRP4K (pre-mRNA processing factor kinase PRP4K): CRISPR Score (CS) -3.25
- WNK1 (WNK lysine deficient protein kinase 1): CRISPR Score (CS) -2.95
- BUB1B (BUB1 mitotic checkpoint serine/threonine kinase B): CRISPR Score (CS) -2.92
- PKMYT1 (protein kinase, membrane associated tyrosine/threonine 1): CRISPR Score (CS) -2.9
- AURKA (aurora kinase A): CRISPR Score (CS) -2.85
- ILK (integrin linked kinase): CRISPR Score (CS) -2.8
- CDK4 (cyclin dependent kinase 4): CRISPR Score (CS) -2.62
- PTK2 (protein tyrosine kinase 2): CRISPR Score (CS) -2.6
- RIOK2 (RIO kinase 2): CRISPR Score (CS) -2.3
- NRBP1 (nuclear receptor binding protein 1): CRISPR Score (CS) -2.27
- WEE1 (WEE1 G2 checkpoint kinase): CRISPR Score (CS) -2.23
- PLK4 (polo like kinase 4): CRISPR Score (CS) -2
- PKN2 (protein kinase N2): CRISPR Score (CS) -1.98
- NEK1 (NIMA related kinase 1): CRISPR Score (CS) -1.98
- RIOK1 (RIO kinase 1): CRISPR Score (CS) -1.97
- TTK (TTK protein kinase): CRISPR Score (CS) -1.96
- STK11 (serine/threonine kinase 11): CRISPR Score (CS) -1.82
- SMG1 (SMG1 nonsense mediated mRNA decay associated PI3K related kinase): CRISPR Score (CS) -1.77
- PIK3R4 (phosphoinositide-3-kinase regulatory subunit 4): CRISPR Score (CS) -1.66

Cells: SNU-475 (Hepatoma Cell Line)
Setup: Timecourse, 12 Doublings
Phenotype: cell proliferation
